# metyrapone-3070

Organism: Homo sapiens
Source: Harmonizome dataset CMAP Signatures of Differentially Expressed Genes for Small Molecules
Set type: small molecule perturbation
Association: gene-small molecule associations by differential expression of gene following small molecule perturbation
Measurement: gene expression by microarray

Increased expression (98):
A4GALT ACVR1B ADH1B AIPL1 AKAP8L ALDOB ALK ANKEF1 APBB2 ARAP1 ATF7 ATP7B B4GALT1 BAIAP2 CARD10 CARTPT CCKAR CD36 CD44 CDC14B CDR2L CEND1 CLEC4M COL14A1 DGAT1
DHODH DNAJC16 DOCK6 DPEP2 DYRK1A EDDM3B EFNA3 EGFR FBXL7 FCGR3B FRMD1 G6PC3 GGA1 GHRHR GLCE GPD1 GPM6B GULP1 HLA-DPB1 HOXB5 IGFBP4 INA KIAA0513 KIF13B KIF25-AS1
KIR2DL4 KLF12 LLGL1 MAGIX MAOA MAP4 MASP2 MTHFR MTHFSD MYL4 MYO3A NCAM1 NCKIPSD NUDT7 OPRM1 PAK4 PCDHGB6 PCIF1 PFKFB4 PLA2G3 PLEKHG3 POFUT1 POLM PTPRZ1 RBBP4
RHPN1-AS1 RTEL1 SHB SMPD2 SOCS7 SPARC SPOCK2 STS TBXA2R THBS1 TJAP1 TPSAB1 TRD TRIM3 TRMT9B TSC22D2 UBXN1 ZFYVE9 ZNF185 ZNF440 ZNF444 ZNF749 ZZEF1

Decreased expression (98):
- C1QTNF3 (C1q and TNF related 3)
- TEDC2 (tubulin epsilon and delta complex 2)
- STEEP1 (STING1 ER exit protein 1)
- RFXAP (regulatory factor X associated protein)
- SLC20A2 (solute carrier family 20 member 2)
- SEMA3G (semaphorin 3G)
- SLC25A10 (solute carrier family 25 member 10)
- NOCT (nocturnin)
- PLS1 (plastin 1)
- PPM1H (protein phosphatase, Mg2+/Mn2+ dependent 1H)
- ZNF862 (zinc finger protein 862)
- VPS54 (VPS54 subunit of GARP complex)
- ASH1L (ASH1 like histone lysine methyltransferase)
- HMGA2 (high mobility group AT-hook 2)
- FKBP9 (FKBP prolyl isomerase 9)
- TMCO6 (transmembrane and coiled-coil domains 6)
- CBL (Cbl proto-oncogene)
- FCGR1A (Fc gamma receptor Ia)
- ADA2 (adenosine deaminase 2)
- ZNF770 (zinc finger protein 770)
- ELP6 (elongator acetyltransferase complex subunit 6)
- MPI (mannose phosphate isomerase)
- PIP5K1C (phosphatidylinositol-4-phosphate 5-kinase type 1 gamma)
- NOL6 (nucleolar protein 6)
- GPR27 (G protein-coupled receptor 27)
- TRPV1 (transient receptor potential cation channel subfamily V member 1)
- GPR19 (G protein-coupled receptor 19)
- TYW2 (tRNA wybutosine-synthesizing protein 2)
- TEX264 (testis expressed 264, ER-phagy receptor)
- LOC157562
- KCNS1 (potassium voltage-gated channel modifier subfamily S member 1)
- KMT5A (lysine methyltransferase 5A)
- NUBP2 (NUBP iron-sulfur cluster assembly factor 2, cytosolic)
- ACOX2 (acyl-CoA oxidase 2)
- IGLV1-44 (immunoglobulin lambda variable 1-44)
- HSPA4L (heat shock protein family A (Hsp70) member 4 like)
- ST7L (suppression of tumorigenicity 7 like)
- DNM3 (dynamin 3)
- ADORA3 (adenosine A3 receptor)
- HRAS (HRas proto-oncogene, GTPase)
- PKIG (cAMP-dependent protein kinase inhibitor gamma)
- SLC16A4 (solute carrier family 16 member 4)
- RRAGB (Ras related GTP binding B)
- LIN7A (lin-7 cell polarity scaffold A)
- AOAH (acyloxyacyl hydrolase)
- RIN1 (Ras and Rab interactor 1)
- H1-5 (H1.5 linker histone, cluster member)
- NIPAL2 (NIPA like domain containing 2)
- HDHD3 (haloacid dehalogenase like hydrolase domain containing 3)
- ANKRD13C-DT (ANKRD13C divergent transcript)
- LNPEP (leucyl and cystinyl aminopeptidase)
- CIAO3 (cytosolic iron-sulfur assembly component 3)
- PARP11 (poly(ADP-ribose) polymerase family member 11)
- TRMU (tRNA mitochondrial 2-thiouridylase)
- SMUG1 (single-strand-selective monofunctional uracil-DNA glycosylase 1)
- ODF2 (outer dense fiber of sperm tails 2)
- SLC8B1 (solute carrier family 8 member B1)
- AGPAT3 (1-acylglycerol-3-phosphate O-acyltransferase 3)
- BAG4 (BAG cochaperone 4)
- MRNIP (MRN complex interacting protein)
- CIDEB (cell death inducing DFFA like effector b)
- ATP8B2 (ATPase phospholipid transporting 8B2)
- KIF24 (kinesin family member 24)
- NACA2 (nascent polypeptide associated complex subunit alpha 2)
- KIAA0319L (KIAA0319 like)
- AP4M1 (adaptor related protein complex 4 subunit mu 1)
- RAC3 (Rac family small GTPase 3)
- NABP2 (nucleic acid binding protein 2)
- PGP (phosphoglycolate phosphatase)
- RWDD2A (RWD domain containing 2A)
- ALPK1 (alpha kinase 1)
- KANSL1L (KAT8 regulatory NSL complex subunit 1 like)
- DZANK1 (double zinc ribbon and ankyrin repeat domains 1)
- JUNB (JunB proto-oncogene, AP-1 transcription factor subunit)
- ANKRD36 (ankyrin repeat domain 36)
- MICOS10P1 (MICOS10 pseudogene 1)
- CDK6 (cyclin dependent kinase 6)
- IFI6 (interferon alpha inducible protein 6)
- TRPS1 (transcriptional repressor GATA binding 1)
- ZNF480 (zinc finger protein 480)
- SPINT1 (serine peptidase inhibitor, Kunitz type 1)
- FOXO4 (forkhead box O4)
- CEP295 (centrosomal protein 295)
- IKZF5 (IKAROS family zinc finger 5)
- PLA2G12A (phospholipase A2 group XIIA)
- FLJ21369
- GBF1 (golgi brefeldin A resistant guanine nucleotide exchange factor 1)
- MB (myoglobin)
- CNR2 (cannabinoid receptor 2)
- C14orf93 (chromosome 14 open reading frame 93)
- MAPK12 (mitogen-activated protein kinase 12)
- C5AR1 (complement C5a receptor 1)
- MINDY3 (MINDY lysine 48 deubiquitinase 3)
- STBD1 (starch binding domain 1)
- KAT2A (lysine acetyltransferase 2A)
- SEC22A (SEC22 homolog A, vesicle trafficking protein)
- SLC3A1 (solute carrier family 3 member 1)
- RPL23AP32 (ribosomal protein L23a pseudogene 32)
